# H3K36 Methyltransferase Setd2 Seq GSE130904 1

Organism: Mus musculus
Source: Enrichr library RNAseq Automatic GEO Signatures Mouse
Set type: genes differentially expressed between conditions of a GEO RNA-seq study

Up-regulated or higher (250):
Gnpda1, Plek2, Cmah, Ammecr1, BC021614, Gria3, Nopchap1, Kif20a, Tango2, Syt14, Trgj1, Dnmt3c, Nxpe2, Cldn13, Ca1, Podxl, Hba-a1, Blvrb, Ermap, Hmmr, Pls1, Ttll12, Coa5, Adarb2, Lmna,
Cd59b, Asns, C330018D20Rik, Ugt8a, Gdf3, Gzmb, Khk, Gstm5, Bora, Epor, Ptcd3, Mylk3, Xk, Ccnb1, Orc5, Nup107, Olfm4, Kpna2rt, Fbxl2, Slc41a3, Dsp, Col5a1, AW551984, Tspan12, Snca,
Abcb6, Kel, Ca13, Six1, Klf1, Septin8, Hmbs, Slc6a15, Tsr1, Syngr1, Dmrt2, Sphk1, Rhd, Surf2, Pros1, Prkaa1, Tifab, Cnr2, Usp46, Slc7a13, Aqp1, Ephx2, Trim10, Tspan8, Smagp,
Myo1d, Mns1, Vstm5, Hs3st3b1, Tlcd1, Psmc1, Ampd3, Ubac1, Cd55, Slc45a3, Utp14a, Epdr1, Ecm1, Dynlt5, Clca3a1, Gfi1b, Kpna2, Cecr2, Bex4, Sh2d4b, Aldh1a1, E2f8, Scrn3, Sfrp4, Rhag,
Plscr1, Gypa, St8sia6, Il1rl1, Klhl13, Sh2d4a, Lin28b, Slc11a2, Slc38a5, 6030468B19Rik, Nrg1, Crip2, Alpl, Slc25a38, Pakap, Ublcp1, Stc2, Clybl, Aurka, F13a1, Gja1, Icam4, Scd1, Abcg4, Dapk2,
Phf24, Sh3bgrl2, Tjp1, Isyna1, Tspo2, Neu1, BC100530, Hbb-bt, Patz1, Pdzph1, Grb10, Tlcd4, Necap2, Spta1, Smim13, Bdh1, Sec14l2, Zfp979, Maob, Hemgn, Nudt10, Esco2, Trgc1, Atf7ip2, Mt2,
Radx, Cenpu, RP23-41B18.5, Acsl5, Fam241a, Rfesd, Aldh1a7, Ica1l, Pitrm1, Mfsd2b, Ddias, Penk, Ces2g, Mmp27, Mt1, Dmtn, Spire1, Rrm2, Golm1, Slc6a13, Cdc6, Atp1b2, Gata1, Trbv13-2, Acmsd,
Steap3, Gab1, Trbv12-2, Mcts2, Slc14a1, Gna14, Hnrnpa1, Cyyr1, H2-T27, Fam124a, Cldn10, B3gnt7, Paqr9, Ank1, Tmem14c, Ddx39a, Cyb561, Alkbh8, Hs6st2, Pklr, Sptb, Hpn, Psmc2, Asb17, Eya4,
Tfrc, Eps8l3, Nmnat2, Slc16a6, Sox6, Stom, Marco, Casp3, Nipal2, Ccne2, Ndst3, Prelid3a, Rint1, Pla2g12a, Optn, Esx1, Ssx2ip, Tbrg4, Ftsj3, Add2, Leprot, Cda, Pgcka1, Plxdc1, Cep76,
Drc10, Ca2, Tom1l1, Sh3d19, Igf2bp3, Acsl1, Ppid, Emilin2, Lsg1, Ifrd2, Crbn, Slc26a1, Myh10, Piga, Ntn4, Abcb4, Agtr1a, Ackr1, Pgm1, Ppp2r1b, Scin, Clstn1, Cpox, Tubb2a, Metap2

Down-regulated or lower (250):
1500009L16Rik, 2210418O10Rik, 2610005L07Rik, 3300002I08Rik, 6820431F20Rik, 9030619P08Rik, A430005L14Rik, Abhd14b, Abi2, Abl1, Adgrg3, Aff3, Ago1, Akr1e1, Aldh6a1, Ano10, Arxes2, As3mt, Bahcc1, Baiap2, Baiap3, Bbx, BC028528, Bcl2, Bcl9l,
Bgn, Bin1, Blcap, Calcrl, Card19, Carmil2, Cbx6, Ccdc166, Ccdc69, Ccser1, Cd200, Cd34, Cd37, Cd72, Cercam, Clcn4, Clic5, Cmtr2, Cntd1, Coro2a, Crim1, Ctnnbip1, Ctsw, Ctxn1, Cuedc1,
Cul9, Cxxc5, Dach1, Dapp1, Decr2, Dock5, Dusp6, Ebi3, Eeig1, Egln1, Emcn, Emp1, Endov, Hlf, Epha7, Esr1, Faah, Fahd2a, Fastkd3, Fmnl1, Fmnl3, Fndc10, Fsd2, Fxyd5, Gas6,
Gimap1, Gimap7, Gm10557, Gm14296, Gm14322, Gm14418, Gm21092, Gm21769, Gm21811, Gm2830, Gm3194, Gm3383, Gm5111, Gm6483, Gpr171, H2-Ob, H2-Q6, H2-Q7, H2ac5-ps, H4c14, H4c8, Haghl, Hivep3, Homer3, Hoxa10,
Hoxa3, Hoxa7, Hoxa9, Ighv1-23, Ighv1-74, Il15, Il18r1, Il18rap, Il1r1, Insl6, Iqsec2, Itgb5, Jakmip1, Kbtbd11, Kctd17, Klk8, Lair1, Lck, Ldaf1, Ldlrad4, Lipo3, Lrrn4, Lrrc47, Ltbp3, Ltc4s,
Lxn, Ly6a, Macf1, Mcpt8, Mpl, Mpv17, Msi2, Mtrr, Mxra8, Napsa, Ndrg1, Nefh, Nfatc2, Nfic, Nhsl3, Nkx2-3, Nlrc3, Nlrp10, Npas2, Npdc1, Nr0b2, Nrgn, Nsg1, Otos, P2rx1,
P2ry14, Pcgf5, Pgap6, Pglyrp2, Pimreg, Plcg1, Plec, Plscr4, Pomgnt2, Postn, Ppp1r3b, Ppp2r3a, Prkag2, Prkd2, Prr36, Prss34, Ptgds, R3hdm2, Rai2, Rapsn, Rasal3, Rbbp9, Rbp1, Rcsd1, Rdm1,
Rgs3, Rgs7bp, Rhof, Ripor2, Rnf122, Rnf144a, Rnf150, Rnf220, RP24-77E13.4, Rps7, Rsl1, Rundc1, Runx2, Sall2, Sema3d, Septin1, Serf1, Serpinf1, Serpini1, Sh2d5, Shisa8, Six5, Slc30a4, Slc43a2, Snn,
Sptan1, Sstr2, St14, Stat4, Syne2, Synj2, Synrg, Sytl4, Tbxa2r, Tcf19, Tespa1, Thap3, Thsd1, Tlr7, Tmem176b, Tmem273, Tmem42, Tnfrsf13c, Tnfrsf18, Tpm2, Vat1, Vegfc, Vldlr, Wdr5b, Zc3h7b,
Zcchc18, Zfp111, Zfp28, Zfp287, Zfp369, Zfp418, Zfp455, Zfp456, Zfp580, Zfp606, Zfp608, Zfp647, Zfp664, Zfp772, Zfp773, Zfp78, Zfp783, Zfp850, Zfp931, Zfp937, Zfp940, Zfp954, Zfp974, Zik1, Zscan18

Study: GSE130904
